Organism: Homo sapiens
Source: Harmonizome dataset Carcinogenome Chemical Perturbation Carcinogenicity Signatures
Set type: small molecule perturbation
Association: gene-small molecule perturbation associations by differential expression of gene following small molecule perturbation
Measurement: gene expression by L1000 assay

Increased expression (14):
CCL2 TSEN2 SPAG4 DYRK3 DCUN1D4 AMDHD2 KLHL9 SGCB USP6NL GNA15 DFFA CD53 VPS28 SLC25A13

Decreased expression (8):
ADI1, CYCS, CCNB1, PCCB, NT5DC2, THAP11, LOC127933115, MAPKAPK3

Gene set: CRCGN017_MCF10A.TP53.M_24H:N21
trisodium 5-oxo-1-(4-sulfonatophenyl)-4-[(e)-(4-sulfonatophenyl)diazenyl]-2,5-dihydro-1h-pyrazole-3-carboxylate 11.21 um perturbation at 24 h in MCF10A.TP53.M (Carcinogenome)
